Set: Shank2 Spectrum Cause Hyperconnectivity GSE122550 1
Species: Homo sapiens
Database: Enrichr library RNAseq Automatic GEO Signatures Human
Study: GSE122550
Set type: genes differentially expressed between conditions of a GEO RNA-seq study

Up-regulated or higher (250):
RBMS2 PCSK4 SLC34A3 ZNF544 BRD7 BRINP3 ATP10D PIK3R1 UNC13D AC245100.1 ZNF671 S1PR2 DPY19L2 FAM111A MORN5 ANKRD18CP GSTK1 TLR4 IRAG2 KANSL1L NKD1 ADAMTS17 NCAPGP1 CCDC180 RP11-43F13.1
CAPS WHAMMP3 SLIT1 ABCA17P NBPF9 STUM ENPEP KIF27 HS3ST1 CFAP46 AC074141.3 ASPN RP11-693N9.2 PRKG1 IDNK TMEM26 UNC80 GABPB2 LRRC34 KLHL31 PLXNB3 ANGEL1 DYNC2I1 EPB41L3 ZSCAN1
CMKLR1 TMEM198B NUDT19 HCG27 RUBCNL TAF1C PCP4 EXD3 SLC5A12 FBP2 RCAN3 LIMS2 CYSRT1 FAM156B TNK2 RFX4 AZU1 RP11-495P10.10 AC007875.2 USP18 CHST15 CYP2C8 MLH3 SLC15A2 NOD2
PAXIP1 DOCK10 ZNF276 COL1A2 COL27A1 FXYD2 COLQ ING5 POLN ZNF528 COL5A3 MYL5 PLIN4 STX16 STK36 MMP25 CD36 CNTN3 PRPF38B DCLK2 RP3-449O17.1 HFE WFDC1 LRRC27 ARMC2
MAEL NEB VRK2 CSAD TBC1D26 BAMBI NMRAL1 IL13RA2 CFAP43 VSTM4 C6orf141 PLEKHH2 ZDHHC4 IRAK1 NSD1 MPV17L TBX18 UBE2G2 SYPL2 RHPN1 ARHGEF1 NPHP1 ITGA2B PRLR PLD6
CFAP44 CPNE8 RERG SCG5 HYLS1 KANK1 CEP83 GTF2IP13 XKR8 MOK SRPK3 CILP STRADA RSPH1 SPTSSB IQANK1 BCAN C3orf70 COL21A1 FAIM SATB1 TMPRSS5 BTBD3 DENND2C MAP3K8
ARFGEF3 CEACAM19 RPGR NEU4 EGFR GOLGA8VP RSRP1 ERO1B SHC2 TMEM119 JHY CLHC1 UBXN11 PCDHA6 CTD-2583A14.1 SDHAP3 ITPR2 MMRN2 NBPF8 SETD5 ZNF551 TBC1D2 AHRR FBXW4 ZNF154
OFD1 GALC FAM110C H1-0 IQUB DNAAF1 SLF2 RNF182 DLL1 STARD9 CCDC24 ENO4 SOX13 RP11-1348G14.6 SLITRK3 SEZ6L VWA5B1 DMPK ETV1 SNRNP70 NPIPB4 GDPD2 IDUA RP11-533K9.3 CCDC146
GLCCI1 ZNF135 GADD45G PARM1 RASSF4 GABRG1 FAM86HP ANKFN1 ZMAT1 CCDC191 PCDHGB7 ISG15 KLF2 ALOX12 DEF6 THNSL2 TEX30 AC006042.8 INTS3 RP11-403I13.4 NPR3 D2HGDH MDM4 PDE6B SCNN1D
MICA BAIAP3 TC2N MAP10 LLNLF-191C12.1 NPIPB5 C19orf18 CREB5 PDGFRB RP11-23J9.7 GALNS AASS TPM2 ZNF236 WFDC3 PPP2R3B NOXA1 LGALS8 BTBD6 NME5 TSNAXIP1 SNX20 RP13-726E6.2 ABTB1 CYP2G1P

Down-regulated or lower (250):
GALNT17, PLA2G3, DLEU7, ATP6V1D, NXN, CCDC91, FOCAD, CH17-140K24.5, RFTN1, PDCD1LG2, SORCS1, CHRNB4, ANKRD20A7P, FIGNL2, MTARC1, TRAC, HK1, ZNF300, FAT2, RPS4Y1, FKBP1B, POPDC3, AGPS, KISS1R, ISL2,
IRS1, PPCS, TLE1, PTP4A1, SV2C, AP2B1, AP1B1, COMMD7, RP11-364B14.3, TSPAN5, BCAR3, TP53INP1, RRAS2, SOX18, AGGF1, SKIDA1, TMEM102, PCDH7, INPP5F, ATIC, ATP6V1F, DYNC1I2, KHDRBS3, TRIM60P18, RTN4RL2,
ANKRD20A3P, SLC22A23, CDKN1A, SLAIN1, COL2A1, BCAT1, ZNF266, AKAP5, SPRING1, SELENON, ANO10, ABCB9, ABHD17C, GLI3, PDE4D, KCNN1, APP, SCRN1, SLC35F1, PPP2R1A, VDAC1, SMG6, TNPO3, TUBB2A, FSIP2,
FMN2, B3GNT5, COX7A2L, DAAM1, NEUROD1, ATAD1, PCDHGA6, RND2, PCDHB9, EIPR1, PPP2R5D, RTN4, SNX18P3, TUSC2, NTN3, TPGS2, YWHAZ, PRAG1, ZNF441, PLK3, ZNF423, FIBCD1, ST6GALNAC5, G3BP2, NYNRIN,
EN2, SHOC2, ATP1B3, OXSR1, PLBD2, RP11-241F15.1, FAT4, PDP1, TGFBR3L, SERPING1, SDK2, PDE12, ZNF736, PAX3, BX004987.1, RBP1, GFRA1, RGMA, RIPOR2, TMEM132D, LIN28B, RHBDL3, DSG2, TTYH3, CCDC6,
CAT, HAPLN4, SMIM26, CDH2, PLPP6, FARS2, PALM2AKAP2, SPON2, CUL1, PLXDC2, PITPNM1, CHCHD2, MCHR1, TRH, TRIOBP, ZNF835, ZNF229, KREMEN1, LRP2, GPC4, ZNF619, WNT5B, MFN2, ENOX2, RNF5,
ARRDC3, PCDH20, PCDHB16, FZD5, PCDHGB1, OLA1, PREP, CELSR2, PCDHGA10, SF3A1, EFS, GOT2, NEO1, SPTLC2, ADGRV1, ZCCHC17, MAPK6, RTL8A, MDK, EIF1B, PDGFC, SRXN1, NBPF15, PFN1P6, MMD,
MICALL1, LIN28A, BP-21264C1.1, TUBA1A, BNIP3L, TRAF3, NUAK1, TMEM131L, AC027612.6, ZNF311, DDAH2, SLC43A2, SMIM15, SDSL, MOB4, SOX1, RAB11A, PARD3B, CNTFR, PIEZO2, ZNF585B, PEG3, GLIPR1, EMID1, NUS1P2,
PTPRN2, BTBD10, PRR16, ZXDA, CDC42EP4, EIF4G2, PRRG1, TRIM32, SNN, MTUS1, HSPA4, TNFRSF21, SACS, MGST2, DERL1, CD99L2, TENM3, PCMT1, SPOCK2, UBC, SMS, BBC3, SLC16A9, MDGA2, CDC42,
TUBB2B, CEMIP2, EFNA4, PLCH1, SESN2, RTL8B, TMEM127, TLE4, CTNNBL1, RUMY3, TUSC3, ORMDL3, ARB2A, TMEM71, MPDU1, FUT4, PSMD12, BTF3, PDHX, PPP2R5E, ATP6V1E1, PROM1, ZIM2, GATM, SRGAP2D
